Omeprazole (sodium)_CFPAC-1
Homo sapiens, Harmonizome dataset Tahoe Therapeutics Tahoe 100M Perturbation Atlas

Omeprazole (sodium) perturbation in CFPAC-1 cell line (Tahoe Therapeutics)

Set type: drug perturbation
Association: gene-drug perturbation associations by differential expression of gene following drug perturbation
Measurement: gene expression by RNA-seq

Increased expression (100):
ITGA2 HIF1A NAMPT NDRG1 MEF2A ITGB1 ADAM9 UBA6 SPAG9 AKAP12 FAM13A LAMA4 ESYT2 RAB8B RTN4 NPEPPS PLAUR DCBLD2 ELL2 FHIP1A SPTBN1 PGK1 PDZD8 PTPN14 POTEF
PTPN12 FNBP1L LAMC2 CLIP4 EZR DHX15 KMT2E CD46 AKAP13 INSIG2 ABI1 FLNB RNF149 SNX9 CCNL1 ACTR3 TFG CTNND1 HPCAL1 AREG RBPJ ARL5B CDCP1 KDM6A MBOAT2
OSBPL9 GSK3B ITCH ASPH FOSL1 HELZ PEG10 HERC3 YTHDC1 SNAPC1 CLDN4 ITPRID2 ANO6 OPTN BNIP3L OGA MACC1 MYH9 UGCG TMCC3 CDK17 MAP4K3 NUP58 EPS8 INSIG1
AFDN TOP1 KDM3A MAL2 SLTM FBXL5 IRF6 GPCPD1 CD2AP HDAC3 MATR3 PLAU USP3 RASA2 RAB6A WAC PFKFB3 MAP1B SLK FAM117B MARCHF6 BTAF1 MAP4K4 RNF19A GNA13

Decreased expression (100):
CP, TMSB10, GAPDH, MMP7, IGFBP3, HLA-B, EIF1, PTMA, B2M, ZSWIM6, TPT1, RPL23, MT2A, ISG15, LAMB3, EFNA5, S100A6, CD55, RPLP1, PARP14, RPL19, RPS8, SP100, HLA-A, HSPA5,
VIM, ATP1B1, PITPNC1, RNF213, NRG3, EXT1, MX1, ENO1, APOL1, ALCAM, IFI27, RPL35A, ABL2, HLA-E, HNRNPC, NABP1, SLC38A1, SAMD4A, CFLAR, ARHGAP26, FNDC3B, RPS6, HSP90B1, STAT1, RPS24,
FTL, RPL37A, LCN2, ZC3HAV1, RPL11, MX2, PDE4D, FTH1, PKM, PRKCA, LPP, AHNAK, ARIH1, MAML2, TJP1, RPS29, ASH1L, RPS21, INTS6, PABPC1, CATSPERB, IFI6, SYNE2, CANX, CAMK1D,
GNB1, EHBP1, SLC12A2, PCDH7, RIGI, KLF5, TMC5, RABGEF1, SQSTM1, NUFIP2, HSP90AA1, NT5C2, BRIP1, RPS19, FUT8, GNAS, KRT19, RPL34, RPS25, ACTG1, KYNU, RRBP1, RACK1, ZBTB20, RUNX1
